Organism: Mus musculus
Source: Enrichr library RNAseq Automatic GEO Signatures Mouse
Set type: genes differentially expressed between conditions of a GEO RNA-seq study

Up-regulated or higher (250):
1810065E05Rik, 2310034G01Rik, 2510039O18Rik, Aacs, Aars1, Abhd12, AC125149.3, Ccr10, Adap1, Adgre4, AI467606, Aif1, Akr1c19, Alb, Ang4, Apbb1ip, Apoc2, Apol9a, Apol9b, Arl4c, Armc3, B2m, Baiap2l2, Bcl2a1b, Bhlha15,
Borcs6, Bst2, Btnl2, C130050O18Rik, C1qa, C1qb, C1qc, C1s1, C2, C2cd4a, C4b, Ccl21a, Ccl8, Ccr1, Ccr5, Cd28, Cd74, Cd83, Cd96, Cebpb, Cgref1, Cited4, Clec4a2, Clec4n, Clec7a,
Coch, Col6a4, Cp, Cphx1, Cps1, CR974586.6, Cry1, Csf1r, Cx3cr1, Cxcl14, Cxcr3, Cyp4f18, Cyp51, Cyth4, Degs2, Dennd1c, Dennd3, Derl3, Dhx58, Dnajb3, Dpep2, Dtx1, Dusp7, Ebi3, Emb,
Emp1, Endog, Ephb4, Eva1b, F10, F7, Fabp2, Far2, Fasn, Fbln5, Fcer1g, Fcgr2b, Fcgr3, Fcgr4, Flt4, Foxa3, Gbp8, Gm12185, Gm12250, Gm12663, GM13225, Gm44943, Gmppb, Gpr171, Guca2a,
H2-Aa, H2-Ab1, H2-DMa, H2-DMb1, H2-Q10, H2-Q4, H2-Q6, H2-Q7, H4c17, Hes6, Homer2, Hoxa7, Ifi27l2b, Ifi44, Ifi47, Ifit1, Ifitm1, Igha, Ighg1, Ighg2b, Ighj4, Ighm, Ighv1-69, Ighv10-3, Ighv2-3,
Igkc, Igkj5, Igkv10-96, Igkv12-46, Igkv2-109, Iglc1, Iglc2, Iglv2, Igsf23, Igtp, Iigp1c, Il10ra, Il12b, Insl6, Irf4, Irgm1, Irgm2, Isg15, Kazn, Kcnn4, Krt23, Lamtor4, Lgals3bp, Lgals9, Tbx1,
Lonrf1, Lpin2, Lpo, Lrfn4, Lrmda, Lrrc25, Ly6c2, Lyz2, Map3k14, Mcrip2, Mex3d, Mid1ip1, Mocs3, Mrpl36, Msr1, Mt1, Mypop, Mzb1, Naa60, Ncbp2as2, Ndufaf3, Ndufaf8, Nlrc5, Nme3, Nnmt,
Ear2, Oas1a, Oas2, Oas3, Oasl2, Odc1, Ogfr, Padi2, Padi3, Panx1, Pcyt2, Pde2a, Pgls, Pilra, Pilrb1, Pilrb2, Pkd2l1, Plac9, Plcd3, Pmepa1, Pnma8b, Pou2af1, Ppp1r14b, Prss8, Psmb10,
Psmb8, Psmb9, Reg4, Riox1, Rtp4, Sat1, Scand1, Scimp, Sdhaf1, Serpina3c, Sesn2, Sh2b2, Siah2, Slfn2, Smpdl3b, Sp110, Sp140, Spi1, Spink4, Sqle, Stab1, Stat1, Stat2, Tap1, Tap2,
Tescl, Tlr12, Tmem160, Tmem238, Tmem254, Tmem51, Tmem97, Tmigd1, Tnfaip2, Tnfrsf13b, Traf1, Trnau1ap, Tspan4, Ube2l6, Unc93b1, Usp18, Vcam1, Vsir, Wdr86, Wfdc17, Wfdc18, Zcchc2, Zfp993, Zmynd15, Znfx1

Down-regulated or lower (250):
1700024J04Rik, 2310079G19Rik, A4galt, Abcg5, Abhd17c, Ablim1, AC182748.2, Adamts9, Add3, Adgrl2, AF529169, Agfg2, Agtr1a, Akap13, Aldh3a1, Amn1, Ankrd29, Arhgap17, Arhgap26, Arhgef26, Asap2, Atg14, Atosa, B4galt1, Baiap2l1,
Bcl6, Birc3, Bmf, Bnip3l, Bnip5, Cacna1b, Ccdc61, Ccdc85a, Ccdc9, Ccdc91, Cd200r2, Cd2ap, Cdkn1b, Ceacam2, Ceacam20, Cers5, Ces1b, Ces1g, Ces2h, Cetn4, Cfap61, Cfap74, Cirsr, Cldn4, Cldn8,
Clec16a, Clic5, Clock, Col4a5, Col4a6, Cops2, Cpm, Cpt1b, Ctns, Cx3cl1, Cxcl1, Cyp27a1, Cyp2c68, Dek, Dennd2b, Dennd5b, Deptor, E2f3, Efcab7, Efna1, Etfbkmt, Etl4, Evx2, Fam180a, Fbxo32,
Fgd6, Fgfr2, Frrs1, Frrs1l, Fsd1l, Fut9, Gabrd, Gcnt1, Glcci1, Gli2, Gm10032, Gm10080, Gm11225, Gm12209, Gm13341, Gm14741, Gm20768, Gm21190, Gm3512, Gm6185, Gm6293, GM9747, Gnaq, Gpr137b, Hapln1,
Hipk1, Id2, Ifit1bl2, Ikbkg, Il18, Irs2, Itprid2, Jmy, Klf15, Klf9, Klhl38, Krt78, Lifr, Lpcat1, Lrp13, Magi1, Map10, Map3k6, Mapk13, Meis3, Mfap3l, Mfn2, Mgst1, Mid2, Miip,
Mme, Mospd1, mt-Atp6, mt-Nd3, Muc13, Mxd1, Myom3, Naip1, Neil3, Nfkbia, Ngly1, Nlrp6, Nlrp9b, Npas2, Nr1d1, Oat, Ocln, Oga, Opcml, Id3, Or51e1, Oser1, Paip2, Pag1, Pde7a,
Pdgfd, Pdk4, Pdzd7, Pdzk1ip1, Pik3c3, Pla2g3, Pllp, Pmaip1, Pot1b, Ppm1j, Ppp1cb, Ppp1r10, Ppp1r15a, Ppp3cb, Prkaa1, Ptp4a2, Pttg1, Pyroxd1, Rab11fip1, Rab6b, Rdh16, Reps2, Rerg, Rnasel, Rnf128,
Rnf141, Robo3, Rpgrip1l, Rpl13-ps6, Saa2, Saxo2, Scel, Scnn1b, Scnn1g, Sdc4, Sdr16c6, Sema6a, Serinc1, Sestd1, Sfxn2, Sfxn3, Sgpp2, Sinhcaf, Slc16a1, Slc28a3, Slc30a2, Slc34a2, Slc44a1, Slc4a4, Smad4,
Smg1, Snx5, Spats1, Sprr2a1, Sprr2b, Sptbn2, Stk32c, Stom, Strip2, Synj1, Tacc2, Thra, Tle4, Tm4sf20, Tmcc3, Tnfaip3, Tnip1, Tns4, Trim16, Trim23, Trpm6, Trpv3, Ttbk2, Ubb-ps, Ubc,
Ube2b, Uxs1, Vbp1, Wdr45, Wnt8b, Wwp2, Zbtb16, Zbtb44, Zfand5, Zfand6, Zfp1006, Zfp112, Zfp119b, Zfp386, Zfp582, Zfp775, Zfp93, Zfp933, Zfp935, Zfp946, Zfp968-ps, Zfp982, Zfp984, Znf41-ps, Znhit3

Gene set: Il-12P40-Related Cytokines Colitis Nemoiec-Ko GSE123316 2
Study: GSE123316
